Set: BEND6
Species: Homo sapiens
Database: Harmonizome dataset CM4AI KOLF21J CRISPRi Gene Perturbation Atlas
Description: BEN domain containing 6 (NCBI Entrez Gene Database, 221336)
Set type: gene perturbation
Association: gene-gene perturbation associations by differential expression of gene A following perturbation of gene B
Measurement: gene expression by RNA-seq

Increased expression (231):
CFAP74, TKTL1, KCNJ1, APOA2, OLIG3, RSPO3, SCNN1G, SSTR4, SPINT3, TRIM74, GJB3, WT1, PDZD9, MYO7B, CLEC12A, MS4A4A, OR51G2, SLC46A2, TRIM10, SSTR1, RRAD, NRAP, BIRC7, POSTN, MRC1,
GRP, ACY3, RTP3, XAGE3, PMCH, PCDHGA12, TMEM184A, PITX1, JCHAIN, TAS2R10, WNT8B, CYP4F12, GUCY2F, MS4A14, OR2AJ1, PSCA, F2, PRSS36, MAGED4, LOC107986837, PRG2, SPMIP9, LTB4R2, PNLIPRP1, VN1R1,
CXCL13, ASB9, TBX10, FAM228A, DLK2, PGLYRP1, YPEL4, GBP6, PTH1R, CIMIP2C, FAM240C, NOTCH2NLB, ACP4, ODAPH, SPDYE9, CCDC190, G6PC1, DEFB108B, S100P, CCR8, DSG1, TRIM67, C4orf17, CAPN14, LIPK,
PTTG2, SLC22A11, PIGZ, SLC6A18, LIX1, CBLN3, OR2AT4, EXOC3L4, PRR4, SLC12A3, CFAP45, TLR1, NHLRC4, C1orf162, GOLGA7B, CXCL16, CD5, MAGEC3, MLIP, HSD11B1, CLRN1, HHLA2, AQP4, CTRB1, AQP8,
CD28, BTNL2, HCRT, CEBPE, LCT, OXGR1, ORM1, GP1BB, ZP2, CPN2, PPP1R27, CPSF4L, CDHR5, MAP3K19, CATIP, KLK11, ZNF596, CDK20, HELT, IL19, TTC9B, RSPH10B, CHRNA9, UTS2B, ANKRD55,
CGB7, GFRAL, APOC4, B4GALNT1, SLC38A3, KLHL41, SLFN12L, TMPRSS12, MMP3, OR56B1, CD8A, PTCRA, ANGPTL6, THEM5, PLA2G5, IFITM10, PSMA8, TMEM156, CNGB1, EIF3CL, TUBAL3, EVI2A, SLX1A, COPZ2, SLITRK6,
PSORS1C1, GJC2, PAGE2B, PRRX1, AOC1, SRD5A2, CLNK, STMND1, C10orf105, IL2RB, CEND1, VWC2L, BLOC1S3, ANKRD12, ERCC8, VSIR, WAPL, FIZ1, FBXO41, DDX55, MYL9, UBQLN2, WDR18, MIS18BP1, FAM219A,
VPS52, TRIML2, TCP11L2, HVCN1, RAB2B, ULK4, APOBEC3F, DNMT3A, IGF2BP3, SLC25A22, SPATA12, LBR, MFSD6, SEPHS2, TENM3, MAP3K5, PMPCA, MCM7, TACC2, ARHGEF38, DUSP9, TBCC, GOLGA6L7, TRIM39, PSMD12,
NOP9, CUEDC2, MRPS17, RC3H2, TMEM232, CLIC6, DRC8, KCTD18, SLC4A7, FUNDC2, SETD3, RBBP8, POP5, EPM2AIP1, PSME4, MGMT, SERF2, TUBE1, GSTM3, AP3M2, EHD1, LIPA, CEP83, SINHCAF, ILKAP,
GABRE, GOLGA7, ANKRD26, PBRM1, BRIP1, ODF2

Decreased expression (109):
- DLL4 (delta like canonical Notch ligand 4)
- NR1I2 (nuclear receptor subfamily 1 group I member 2)
- MT1M (metallothionein 1M)
- ADGRG1 (adhesion G protein-coupled receptor G1)
- RPA4 (replication protein A4)
- MYOT (myotilin)
- GPR12 (G protein-coupled receptor 12)
- PLEK2 (pleckstrin 2)
- HAVCR1 (hepatitis A virus cellular receptor 1)
- LRRC73 (leucine rich repeat containing 73)
- GALNT9 (polypeptide N-acetylgalactosaminyltransferase 9)
- NXPE1 (neurexophilin and PC-esterase domain family member 1)
- COL15A1 (collagen type XV alpha 1 chain)
- RHOXF2 (Rhox homeobox family member 2)
- KLLN (killin, p53 regulated DNA replication inhibitor)
- PODNL1 (podocan like 1)
- VPREB3 (V-set pre-B cell surrogate light chain 3)
- MS4A12 (membrane spanning 4-domains A12)
- LRRC56 (leucine rich repeat containing 56)
- PADI3 (peptidyl arginine deiminase 3)
- TMIE (transmembrane inner ear)
- SLC11A1 (solute carrier family 11 member 1)
- BCL2L15 (BCL2 like 15)
- PDF (peptide deformylase, mitochondrial)
- GOLGA8H (golgin A8 family member H)
- ACSBG2 (acyl-CoA synthetase bubblegum family member 2)
- THTPA (thiamine triphosphatase)
- TNFRSF11B (TNF receptor superfamily member 11b)
- C2CD4B (C2 calcium dependent domain containing 4B)
- ENTPD3 (ectonucleoside triphosphate diphosphohydrolase 3)
- APOBEC3D (apolipoprotein B mRNA editing enzyme catalytic subunit 3D)
- LRRN4 (leucine rich repeat neuronal 4)
- TMOD1 (tropomodulin 1)
- BTN1A1 (butyrophilin subfamily 1 member A1)
- TNFSF13B (TNF superfamily member 13b)
- LYSMD1 (LysM domain containing 1)
- SPDYE10 (speedy/RINGO cell cycle regulator family member E10)
- RPS19BP1 (ribosomal protein S19 binding protein 1)
- TMEM35A (transmembrane protein 35A)
- SAE1 (SUMO1 activating enzyme subunit 1)
- VSTM2B (V-set and transmembrane domain containing 2B)
- U2AF2 (U2 small nuclear RNA auxiliary factor 2)
- FANCF (FA complementation group F)
- BIVM (basic, immunoglobulin-like variable motif containing)
- TMEM161B (transmembrane protein 161B)
- MYL12A (myosin light chain 12A)
- PDZD11 (PDZ domain containing 11)
- CNOT11 (CCR4-NOT transcription complex subunit 11)
- PPP1R26 (protein phosphatase 1 regulatory subunit 26)
- SMCR8 (SMCR8-C9orf72 complex subunit)
- ANPEP (alanyl aminopeptidase, membrane)
- SCGB2B2 (secretoglobin family 2B member 2)
- HAUS1 (HAUS augmin like complex subunit 1)
- CAMK1G (calcium/calmodulin dependent protein kinase IG)
- LRRC66 (leucine rich repeat containing 66)
- TLK2 (tousled like kinase 2)
- VWA5A (von Willebrand factor A domain containing 5A)
- SNPH (syntaphilin)
- CPNE9 (copine family member 9)
- COX14 (cytochrome c oxidase assembly factor COX14)
- NDNF (neuron derived neurotrophic factor)
- MYL7 (myosin light chain 7)
- STAR (steroidogenic acute regulatory protein)
- SPC24 (SPC24 component of NDC80 kinetochore complex)
- MLF2 (myeloid leukemia factor 2)
- PKIG (cAMP-dependent protein kinase inhibitor gamma)
- HSBP1 (heat shock factor binding protein 1)
- RAB5B (RAB5B, member RAS oncogene family)
- DERL3 (derlin 3)
- PARD3 (par-3 family cell polarity regulator)
- FCGBP (Fc gamma binding protein)
- SULT1A2 (sulfotransferase family 1A member 2)
- RNF181 (ring finger protein 181)
- PSMB8 (proteasome 20S subunit beta 8)
- MDM2 (MDM2 proto-oncogene)
- RXFP1 (relaxin family peptide receptor 1)
- ERICH6 (glutamate rich 6)
- GCNT7 (glucosaminyl (N-acetyl) transferase family member 7)
- RGS5 (regulator of G protein signaling 5)
- NAE1 (NEDD8 activating enzyme E1 subunit 1)
- MOSPD3 (motile sperm domain containing 3)
- NRTN (neurturin)
- CDYL (chromodomain Y like)
- ATL2 (atlastin GTPase 2)
- USP43 (ubiquitin specific peptidase 43)
- COL6A6 (collagen type VI alpha 6 chain)
- KDSR (3-ketodihydrosphingosine reductase)
- SEC61A2 (SEC61 translocon subunit alpha 2)
- SMTNL2 (smoothelin like 2)
- FBLIM1 (filamin binding LIM protein 1)
- FUNDC1 (FUN14 domain containing 1)
- SLC26A8 (solute carrier family 26 member 8)
- FRAT1 (FRAT regulator of Wnt signaling pathway 1)
- PPP1R21 (protein phosphatase 1 regulatory subunit 21)
- LTAP1 (lipid transport auxiliary protein 1)
- TERF2IP (TERF2 interacting protein)
- OTUD7B (OTU deubiquitinase 7B)
- YWHAQ (tyrosine 3-monooxygenase/tryptophan 5-monooxygenase activation protein theta)
- URGCP (upregulator of cell proliferation)
- FASTK (Fas activated serine/threonine kinase)
- LIN54 (lin-54 DREAM MuvB core complex component)
- BNIP3 (BCL2 interacting protein 3)
- RAB3IL1 (RAB3A interacting protein like 1)
- ALPL (alkaline phosphatase, biomineralization associated)
- NACC2 (NACC family member 2)
- HMGN5 (high mobility group nucleosome binding domain 5)
- NDFIP1 (Nedd4 family interacting protein 1)
- CCDC28B (coiled-coil domain containing 28B)
- ZNF446 (zinc finger protein 446)
